Salicylic acid_NCI-H23
Homo sapiens, Harmonizome dataset Tahoe Therapeutics Tahoe 100M Perturbation Atlas

Salicylic acid perturbation in NCI-H23 cell line (Tahoe Therapeutics)

Set type: drug perturbation
Association: gene-drug perturbation associations by differential expression of gene following drug perturbation
Measurement: gene expression by RNA-seq

Increased expression (100):
- MCL1 (MCL1 apoptosis regulator, BCL2 family member)
- ITPR2 (inositol 1,4,5-trisphosphate receptor type 2)
- HNRNPA2B1 (heterogeneous nuclear ribonucleoprotein A2/B1)
- INTS6 (integrator complex subunit 6)
- AGAP1 (ArfGAP with GTPase domain, ankyrin repeat and PH domain 1)
- ERRFI1 (ERBB receptor feedback inhibitor 1)
- HERC4 (HECT and RLD domain containing E3 ubiquitin protein ligase 4)
- GRAMD1B (GRAM domain containing 1B)
- IMMP2L (inner mitochondrial membrane peptidase subunit 2)
- HIVEP2 (HIVEP zinc finger 2)
- ZCCHC7 (zinc finger CCHC-type containing 7)
- THSD4 (thrombospondin type 1 domain containing 4)
- AEBP2 (AE binding protein 2)
- GBE1 (1,4-alpha-glucan branching enzyme 1)
- RAD51B (RAD51 paralog B)
- PRELID2 (PRELI domain containing 2)
- VCL (vinculin)
- PPP6R3 (protein phosphatase 6 regulatory subunit 3)
- DOCK5 (dedicator of cytokinesis 5)
- PDLIM5 (PDZ and LIM domain 5)
- ERC1 (ELKS/RAB6-interacting/CAST family member 1)
- PDE10A (phosphodiesterase 10A)
- EIF4G3 (eukaryotic translation initiation factor 4 gamma 3)
- MACF1 (microtubule actin crosslinking factor 1)
- PDE4D (phosphodiesterase 4D)
- ATXN1 (ataxin 1)
- DST (dystonin)
- TRIO (trio Rho guanine nucleotide exchange factor)
- EXOC4 (exocyst complex component 4)
- MYH9 (myosin heavy chain 9)
- KCNMA1 (potassium calcium-activated channel subfamily M alpha 1)
- POTEF (POTE ankyrin domain family member F)
- HOMER1 (homer scaffold protein 1)
- EXT1 (exostosin glycosyltransferase 1)
- SND1 (staphylococcal nuclease and tudor domain containing 1)
- WWOX (WW domain containing oxidoreductase)
- MDGA2 (MAM domain containing glycosylphosphatidylinositol anchor 2)
- FNDC3B (fibronectin type III domain containing 3B)
- PRKDC (protein kinase, DNA-activated, catalytic subunit)
- HSPA8 (heat shock protein family A (Hsp70) member 8)
- CSGALNACT1 (chondroitin sulfate N-acetylgalactosaminyltransferase 1)
- BRD2 (bromodomain containing 2)
- SMYD3 (SET and MYND domain containing 3)
- ITGB1 (integrin subunit beta 1)
- HSP90AB1 (heat shock protein 90 alpha family class B member 1)
- EEF1A1 (eukaryotic translation elongation factor 1 alpha 1)
- CNOT1 (CCR4-NOT transcription complex subunit 1)
- CAMTA1 (calmodulin binding transcription activator 1)
- NABP1 (nucleic acid binding protein 1)
- TLN1 (talin 1)
- HNRNPA1 (heterogeneous nuclear ribonucleoprotein A1)
- TRIP12 (thyroid hormone receptor interactor 12)
- HDAC4 (histone deacetylase 4)
- SMAD3 (SMAD family member 3)
- YAP1 (Yes1 associated transcriptional regulator)
- AKAP12 (A-kinase anchoring protein 12)
- ZSWIM6 (zinc finger SWIM-type containing 6)
- WNT2B (Wnt family member 2B)
- SAMD4A (sterile alpha motif domain containing 4A)
- CPNE1 (copine 1)
- EIF4G2 (eukaryotic translation initiation factor 4 gamma 2)
- SDK1 (sidekick cell adhesion molecule 1)
- TPM3 (tropomyosin 3)
- WWTR1 (WW domain containing transcription regulator 1)
- VPS13B (vacuolar protein sorting 13 homolog B)
- UBR4 (ubiquitin protein ligase E3 component n-recognin 4)
- PTPRN2 (protein tyrosine phosphatase receptor type N2)
- NLGN1 (neuroligin 1)
- RABGAP1L (RAB GTPase activating protein 1 like)
- TANC2 (tetratricopeptide repeat, ankyrin repeat and coiled-coil containing 2)
- LPP (LIM domain containing preferred translocation partner in lipoma)
- ERO1A (endoplasmic reticulum oxidoreductase 1 alpha)
- NEK10 (NIMA related kinase 10)
- HUWE1 (HECT, UBA and WWE domain containing E3 ubiquitin protein ligase 1)
- ZFAND3 (zinc finger AN1-type containing 3)
- MAGI2 (membrane associated guanylate kinase, WW and PDZ domain containing 2)
- DYNC1H1 (dynein cytoplasmic 1 heavy chain 1)
- SETD5 (SET domain containing 5)
- FMNL2 (formin like 2)
- SNRNP200 (small nuclear ribonucleoprotein U5 subunit 200)
- RPL3 (ribosomal protein L3)
- PRH1 (proline rich protein HaeIII subfamily 1)
- SMG1 (SMG1 nonsense mediated mRNA decay associated PI3K related kinase)
- BBS9 (Bardet-Biedl syndrome 9)
- COPA (coat protein complex I subunit alpha)
- PYGL (glycogen phosphorylase L)
- AFF3 (ALF transcription elongation factor 3)
- PLEC (plectin)
- UBAP2L (ubiquitin associated protein 2 like)
- TTC28 (tetratricopeptide repeat domain 28)
- PRKCE (protein kinase C epsilon)
- PMEPA1 (prostate transmembrane protein, androgen induced 1)
- GON4L (gon-4 like)
- LRPPRC (leucine rich pentatricopeptide repeat containing)
- SPIDR (scaffold protein involved in DNA repair)
- GOSR2 (golgi SNAP receptor complex member 2)
- SFPQ (splicing factor proline and glutamine rich)
- TBC1D5 (TBC1 domain family member 5)
- RALGAPB (Ral GTPase activating protein non-catalytic subunit beta)
- ANO6 (anoctamin 6)

Decreased expression (100):
TFPI2, GAPDH, TXNRD1, PTMA, TMSB10, VIM, TPT1, CALM2, RPL26, PABPC1, IFI6, STAT1, NAP1L1, MYL12B, TOP2A, RPL12, KPNB1, MT2A, CAPZA1, SEPTIN7, RPS24, CAVIN1, KDM3A, TM4SF1, GNAS,
PPP2R5E, IER3, RTN4, RPL37A, RPS8, RPS21, RPL34, HSP90B1, MIS18BP1, RPS27A, RPLP0, SMC4, BASP1, RPL35A, HMGA1, ARL6IP1, SLC25A36, RPLP1, PPIG, PHIP, EIF5B, PNISR, RPL37, PTPRF, YWHAB,
TPI1, MAP3K2, PRPF40A, ZFR, SINHCAF, NOP58, HSP90AA1, ANKRD12, UBB, RACK1, NAMPT, HSPA5, BRWD3, EPN2, H3-3B, HSPD1, RUSC2, RPL36A, RPS6, S100A6, SRP72, SGO2, PSMA7, RSL1D1, MYL12A,
SSB, VDAC1, IFIH1, RPL7L1, SLC25A5, SCAF11, EIF1, NCAPD2, RPL11, SLC38A1, EIF3A, RPLP2, SLC25A37, WSB1, HLA-B, NIPSNAP2, B2M, NACA, KLF6, BMPR2, GSTP1, ATP5F1B, TFDP2, ARID2, PRKRIP1
